Gene set: CRCGN008_HEPG2_24H:F19
Species: Homo sapiens
Database: Harmonizome dataset Carcinogenome Chemical Perturbation Carcinogenicity Signatures
Description: triprolidine.hcl monohydrate 38.0 um perturbation at 24 h in HEPG2 (Carcinogenome)
Set type: small molecule perturbation
Association: gene-small molecule perturbation associations by differential expression of gene following small molecule perturbation
Measurement: gene expression by L1000 assay

Increased expression (27):
- PPARG (peroxisome proliferator activated receptor gamma)
- RELB (RELB proto-oncogene, NF-kB subunit)
- ADRB2 (adrenoceptor beta 2)
- INPP4B (inositol polyphosphate-4-phosphatase type II B)
- VPS28 (VPS28 subunit of ESCRT-I)
- RPL39L (ribosomal protein L39 like)
- ANO1 (anoctamin 1)
- TIAM1 (TIAM Rac1 associated GEF 1)
- TBPL1 (TATA-box binding protein like 1)
- CEBPZ (CCAAT enhancer binding protein zeta)
- ARID4B (AT-rich interaction domain 4B)
- ADAT1 (adenosine deaminase tRNA specific 1)
- USP6NL (USP6 N-terminal like)
- KIF20A (kinesin family member 20A)
- SLC25A14 (solute carrier family 25 member 14)
- CORO1A (coronin 1A)
- CHN1 (chimerin 1)
- FOXJ3 (forkhead box J3)
- EPHA3 (EPH receptor A3)
- CREG1 (cellular repressor of E1A stimulated genes 1)
- CCT3 (chaperonin containing TCP1 subunit 3)
- PPP1R13B (protein phosphatase 1 regulatory subunit 13B)
- TTC27 (tetratricopeptide repeat domain 27)
- GDPD5 (glycerophosphodiester phosphodiesterase domain containing 5)
- VWF (von Willebrand factor)
- SMG9 (SMG9 nonsense mediated mRNA decay factor)
- FABP4 (fatty acid binding protein 4)

Decreased expression (27):
- LDHD (lactate dehydrogenase D)
- CD320 (CD320 molecule)
- CDC20 (cell division cycle 20)
- FASTKD5 (FASTK mitochondrial RNA regulator 5)
- CASP7 (caspase 7)
- MAPK13 (mitogen-activated protein kinase 13)
- PRPF4 (pre-mRNA splicing tri-snRNP complex factor PRPF4)
- GNAS (GNAS complex locus)
- CCNB2 (cyclin B2)
- PGM1 (phosphoglucomutase 1)
- OXA1L (OXA1L mitochondrial inner membrane insertase)
- ALDH1A1 (aldehyde dehydrogenase 1 family member A1)
- LRPAP1 (LDL receptor related protein associated protein 1)
- MALT1 (MALT1 paracaspase)
- HSPA8 (heat shock protein family A (Hsp70) member 8)
- CHPF2 (chondroitin polymerizing factor 2)
- ERBB2 (erb-b2 receptor tyrosine kinase 2)
- RNF167 (ring finger protein 167)
- S100A4 (S100 calcium binding protein A4)
- S1PR4 (sphingosine-1-phosphate receptor 4)
- PDIA5 (protein disulfide isomerase family A member 5)
- THAP4 (THAP domain containing 4)
- GPR15 (G protein-coupled receptor 15)
- AMN (amnion associated transmembrane protein)
- ARHGEF18 (Rho/Rac guanine nucleotide exchange factor 18)
- BORCS6 (BLOC-1 related complex subunit 6)
- MFAP4 (microfibril associated protein 4)
